# Increased resistance to drug in BxPC-3, Irinotecan 250.0 nM

Organism: Homo sapiens
Source: BioGRID ORCS
Library: SAM v1 (Zeomycin) (CRISPRa, activation, SAM (NLS-dCas9-VP64/MS2-p65-HSF1))
Format: Pool, positive selection
Genes scored: 23725
Analysis: Log2 Fold Change (L2FC)
Hit criterion: Score.2 (p-Value) < 0.01
Study: Ramaker RC (2021), PMID 34049503

Activation of the hit gene confers resistance to irinotecan in a Bx-PC3 cell background

Hits (962):
ABCG2 FLT1 ELOVL7 GPKOW PROKR2 FIP1L1 BCAT1 MRPS34 SORBS3 LRRC4B CLEC19A TTC28 KIAA1210 B3GAT1 NCR3 INAFM1 SESN1 CKB OR6Y1 SYT14 SPAG5 ST20-MTHFS UBN2 ZMAT1 RBM42
FXYD1 CSMD2 KPRP COL6A2 DNAJA4 TMSB10 C1orf146 UBXN2A OR2AK2 DLGAP1 SIGLEC11 ABHD6 FBXO32 DHX9 ITGB1BP1 UQCR11 CD14 PDLIM2 KCNK2 CCM2 DIPK1B PTGFRN BSG NUCB2 TSC22D3
WDR45B UQCC5 NKAIN2 AMOTL2 FBXL15 EPPK1 STK3 C2orf66 AKR1C4 CD5 ZDHHC5 SCNN1B PSIP1 FAAP20 GOSR2 ADGRB2 MIER3 CCDC57 TMEM151B MXD1 UBE2M SAMM50 SSR4 DEUP1 NDUFS4
CDKN1A AHR NREP PTPRE ST8SIA1 OR5AR1 PLA2G5 SRCAP-AS1 PSD2 P2RY2 KCNIP3 PPP1R2 UBAC2 NCF2 ZSCAN2 GTF2H1 COL6A1 RBBP8NL FOXB2 LARP7 SMARCD2 RABGAP1L GALNT3 NAA30 LRBA
ANGPT4 GPR15 ATP9A TBC1D19 FDFT1 JARID2 CDKN1C ESRRA OR8D1 PIF1 CXCR5 FRMD7 TBC1D8 JAG2 IFT172 SEC24B NUDT4 MAGED2 IKZF2 ABCD1 POLL GNAQ PHAF1 RPN1 NCKAP5L
GORAB RIMS4 CDC20 TWF1 MSANTD4 PAX7 TJAP1 NEURL2 LCORL MRPS12 TCF12 BTBD10 CDKN2C ZBTB14 HNRNPF SLC52A2 SLC16A11 IQCC KRTAP13-1 PRKACB ECHS1 EPDR1 KRT20 RPS27A BTN1A1
MNS1 FBXO44 MATN2 MIDEAS CRMP1 CGAS PCP4L1 JADE3 FLVCR2 ACTR10 HIP1 INIP MCL1 C3orf80 AGAP1 SMURF2 KCNIP2 ADCY9 TLR5 FCHSD2 MYH1 DNAAF2 MKLN1 TMEM107 PDX1
SOX11 DISP3 ADGRF1 SCARF2 FERMT3 IQCF1 LYPLA1 MZB1 ZSCAN12 MGAT3 SCML4 PDE6H MAGEB17 HNRNPAB UAP1L1 COLEC11 LCP1 DLGAP4 NUCLEOLIN EBF3 SFR1 CTXN1 RNF121 TRIM15 AP4S1
SORCS3 STK33 FRMPD1 SLCO5A1 NDFIP1 CHSY3 IRF2BP2 OSBPL6 ZNF331 HSF5 GRINA CFAP57 PLEC GPC3 NT5C KRT83 COQ5 USF2 SPAG1 SMAGP ZFP41 CD40 TMBIM1 OPCML RHOQ
FGL1 TP53I3 TTL BANK1 UBA2 MAGEA11 YWHAG PRSS21 MTMR12 PPP1R26 MED26 POLR1B PDCD1 GPR68 FAHD2B CDK6 ZBTB45 RCOR3 PSG7 WBP4 LATS2 KLKB1 TPP1 GSC B3GALT1
ZNF316 LPXN SZT2 GJA3 FUNDC2 CASK CDKL3 ZNF808 GPR85 APOA5 MYO1C DRC8 OSTN PARD3B TBL1XR1 KCNMB2 RXFP3 ZNF830 FAM3A WFIKKN1 ALKBH1 ARHGEF9 FKBP6 ARID3A ARID4B
STUB1 GRIN2B PNPLA6 TKT SYT3 BAZ2A SECTM1 TSPAN7 MRPS5 KIF13A CT83 SAP25 TYW1 SPEF1 UHRF2 CYB5R3 ABHD11 SMAD3 CRTAC1 RAB2A ODAD1 FN1 FAABTP TFCP2L1 GET1
DNAJC9 TAF7L GDI2 BIRC2 CCDC124 CALY EN2 NFE2L1 ADPRHL1 AKAP1 RASL10A ETS2 KCNU1 ITGB1 PRDM11 KCNJ10 USP15 MATR3 HTR4 ATIC USP12 CAMK1G HAAO NEUROD2 SPATA24
OR6C65 CDH8 CCP110 EAF2 SEMA6D ZBTB8B TBK1 GCH1 MAD2L1 KTN1 ITGB8 NEDD9 PSMB1 ZNF324B SIRT1 STOX1 PPP1R12B PLEKHO1 PSMB3 EVA1A SBSPON ARHGEF7 COMTD1 NOL4L SLC9D1
HAND1 ABHD8 HEXB H2AZ2 SPINK2 ZNF282 LY6E EME2 SERPINB6 LEP DSC3 TIPARP HIBADH LIMS1 PPP2R2A RBM17 RABL3 LBP CD300LG MACIR CHIA HR HMBOX1 VMA12 ADAP1
APOBEC1 GCK ELAPOR1 PHKA2 ROGDI SLC25A12 PRKAR2A RGS7 NUDT14 ANKRD20A1 ECHDC3 FXR1 SLC24A4 TMEM170A KCTD2 CASP14 ZNF469 TMOD1 CLDN10 CALHM3 RNPS1 UBN1 CISD1 TSEN34 PIN1
MED7 PKD2L1 ZWILCH ST3GAL3 IFFO1 RPS3 MED16 C8B ANKRD10 DBI ZNF580 DIPK2A SLC35F1 NR5A2 ATG4C BICD2 GPER1 MTIF3 CCDC183 C1orf198 SMAD2 UHMK1 OR2Z1 RXRB LGSN
SLC4A11 GCFC2 NRAS PYDC2 PPP1R36 WNT9A GTF3C4 TMT1B FANCF PEMT SPINT1 RBBP6 ACAP2 HGC6.3 ETS1 ZNF627 NAXD HDGFL3 SIX2 ESRRG STX6 DIXDC1 VMO1 NPAS4 PGGHG
IGFL2 HNF4A ARRDC3 TPBG RNF19A XPO1 TRABD PRR12 ATP2A3 PATJ LMF2 ASCL2 KRT77 DNAAF10 RIN2 MAST4 RAX2 OR1F1 CD63 CFAP91 CALR3 VDAC2 SLC5A1 UBE2I HNRNPA3
SLC2A7 IFNB1 CD1D PTRHD1 SRP54 BBC3 CADM2 CRB1 EML2 SLC25A25 LIG1 NTSR1 LRTM2 PRNP AEBP2 FDPS TCP11L2 PKD2L2 ADGRL1 CDK3 GATA6 DRGX P3H2 YES1 TYW2
TOR4A CREBL2 ACTR3C ZBTB4 PSMC3IP HK3 PLEK2 SLC51A ANTXR2 ETAA1 TRAPPC9 MAPK12 ACP5 CYRIB ZNF85 WNT2B DGKI CD36 CLMN NKAIN1 CNNM2 KPNA4 PRPSAP1 ARHGEF26 CMKLR1
TCF15 VNN1 G6PC3 SRP72 ZNF678 PCDH8 SSH2 MPZL1 CAPN10 PAK6-AS1 GTF3C5 ILK ZNF391 WHAMM IRF5 CT45A7 BEX5 CIDEA CNIH3 EIF4E2 MBIP DRAM1 SPACDR CA6 SNAP23
OPRK1 ALDH18A1 ERCC8 ATP6AP1 CYP51A1 MADCAM1 PGF GTPBP2 BORA CEP120 AADAT ACO2 CNST CLEC7A PCBD2 BLOC1S2 MANSC1 FAM170A ANK1 USP49 STN1 DGKD MEGF10 S100A11 NCDN
GPRASP3 COX6B2 ARHGAP21 TUBB1 PCMTD2 CERS1 CDC42BPG RPL7A HOOK1 IRS2 ADH1A FKBP2 SOX13 MEIS2 HSPD1 SRPX2 ENOX1 NEU3 PHEX ZNF648 GLI2 PPA1 SND1 IDI1 TTC4
PCMTD1 NPBWR1 LYZL6 KCNG3 TAC4 CYP2A7 SP6 CCDC34 RCC2 KRT8 C17orf100 TGFB1 ANKFN1 CPS1 MNDA AURKC DMTN SEPTIN5 CCDC152 HEATR4 GPR22 MRPS2 TMEM145 TPH1 CREB5
KCP SIRT6 MSL2 BCAP31 NTNG1 MYO6 SLC22A12 RRP9 TNFAIP1 CCT2 IFI27L1 PAPSS1 CRYZL1 SPOCD1 MEAF6 SIGMAR1 ALOX15B SKP1 DGKA SOSTDC1 GORASP2 PDLIM4 NM_001017436 TEKTIP1 APBB3
MARCO FZR1 MNMIP1 SRPX IPO7 CTIF COPS7B ACIN1 CDKN2AIP ACBD4 HMGA2 C5orf34 AHNAK PCGF3 TMEM184A IFRD1 CCDC82 LCN15 USH1G TTC9B BPNT2 SEMA4F OR56A3 TMEM51 LYPD3
PANX2 CCDC92 IRAK1 ZCCHC24 RAB42 FTH1 CEP55 RGN MRPL40 CD93 RAET1E AMMECR1L AURKAIP1 LUZP2 MYL1 TIAM1 PLAC1 LRRC24 GFI1 SYK ANO2 OCLN TMEM9 KCNA3 GGTLC2
TTC7A RFX6 ONECUT1 TAS2R10 NRG1 RASSF2 ALDOA CDC42EP3 DPY19L2 DDAH2 AWAT1 CDC50B TNFRSF1B PGK1 POLR2C CA4 RAP2A SLC67A1 SLC43A3 FAM89A INO80 CREM LIFR KLK11 PFDN2
FCGR3B MAP3K11 MAFB BEAN1 SMTNL1 MACROD1 ZNF577 STX18 CD276 RUSC1 GPR171 NPAS3 NPHS2 VIL1 LY6G6C RAB11A HAUS2 ERH GINS2 OR51I2 SRD5A1 ZNF766 CHD5 CSNK1G2 CAPN6
TSPO2 GUK1 KCNQ1 RWDD2B SHC2 H1-1 RAPGEF1 PCDHB6 ZKSCAN8 PPP1R14D LY6G5B HSDL1 EVI2A MIER1 CYB5D1 RAB36 MTIF2 DCD FAM13C DHRS1 A4GALT DTX3L HLCS PPP2R3A ODC1
ADAMTSL3 LCMT2 SLC29A4 RANGAP1 SLC10A7 ACVR1 TRIP12 WDR88 CAPG HSD17B13 EPB41L3 PRR11 ORC4 POGLUT2 SLC39A1 ZNF772 KCNA10 MARCHF2 UBE2L3 PNOC RAB35 ALX1 ATP6V0D2 CKLF-CMTM1 VMA21
COQ10A ING1 CAAP1 KLF13 TM4SF18 EHBP1 IRX5 TATDN3 RINL MRE11 GFRA4 RAPGEF3 PGAM4 TAPBPL CDC14A SETD2 WDR6 KBTBD6 ATP6V1G2 KRT78 SP2 PRKACA MPRIP WDR26 C1orf216
BIVM BAG6 NSF RAB3IP IKBKB PRRT2 MPDZ NTN3 MEMO1 FMC1-LUC7L2 UQCRC1 KRT75 MLF1 PEX5 POLDIP3 LINC00649 SEC62 VMAC NRAP SNTB1 MLXIPL NR1D2 EXOC3L2 UBE2G1 RFWD3
UBE2D3 MAN1B1 STK24 ZNF526 HOXB3 OR1L8 OAS1 BBS1 SKIL KIR3DL1 HSPG2 SAP30 MS4A6A CHN1 HDAC9 TEX48 ZNRF4 TP53I11 COL11A2 PDZRN3 LMO1 SLC38A6 TMEM168 MMP16 MSL3
BMERB1 RCAN2 ALDH3A1 LYST MYNN LAMP1 GTF2H3 LDHA SEL1L3 PGM3 PTGR1 SPINK4 RTKN DCDC2 SACK1F PMEPA1 ANTXR1 LARS2 VWA7 CHKB NANP TNRC6A MAML2 WASHC1 TSGA13
PSD4 PLEKHB1 NETO1 MAZ EBNA1BP2 SLC1A5 OR52D1 HTRA1 MXD3 CELF3 RBM7 NR3C2 MON2 PTPN12 SSTR5 SHLD2 SORCS2 SGK3 PLXNB2 SLC4A1 GFRA1 PRSS58 SLC6A6 TMEM176B ACAP1
EFCAB11 PSMD6 LIPA DDX17 ITGAX FAM222B UROS PLET1 MRO SH2B2 TMPRSS2 OR6C6 VGLL4 POC5 ARRDC2 CLXN TOR1A KRTAP19-7 PLPP7 TRIM24 SUPT6H PRM2 MAP3K4 ZC3H4 H1-6
DDRGK1 ASCC2 E2F8 PCBP4 BCL3 GPRC5A CAV1 TMCO5A TOMM40L TEX264 OR6B3 ENTPD5

Cells: BxPC-3 (Pancreatic Adenocarcinoma Cell Line)
Setup: Drug Exposure, 14 Days, Irinotecan 250.0 nM
Phenotype: response to chemicals
